# CPC007 A375 24H-mls-0106435.0004-10.0

Organism: Homo sapiens
Source: Enrichr library LINCS L1000 Chem Pert
Set type: genes differentially expressed after treatment with a drug or compound
Resource: https://clue.io/

Up-regulated or higher (42):
ADAM10 ADAM28 ADCY2 AMDHD2 ANXA2P1 APOF ASGR2 ATN1 ATP2A3 BABAM2 BRCA2 CACYBP CAD CALM1 CALY CAPRIN1 CCL25 CD40 CGA CYP2J2 DAPK1 DCUN1D2 EIF2AK1 EZR FMO2
FOXM1 FPGS GAP43 GNAS GYS1 H2BC8 HTR5A MACROH2A1 PKLR PTK2B PTMA RAB11B SOX11 TGM1 TGM2 TRPV6 USP6NL

Down-regulated or lower (35):
- CCHCR1 (coiled-coil alpha-helical rod protein 1)
- HLF (HLF transcription factor, PAR bZIP family member)
- ENPP1 (ectonucleotide pyrophosphatase/phosphodiesterase 1)
- KCNJ16 (potassium inwardly rectifying channel subfamily J member 16)
- HTR3A (5-hydroxytryptamine receptor 3A)
- CHD8 (chromodomain helicase DNA binding protein 8)
- EYA2 (EYA transcriptional coactivator and phosphatase 2)
- CDC14B (cell division cycle 14B)
- IQCC (IQ motif containing C)
- PSMC6 (proteasome 26S subunit, ATPase 6)
- ATG3 (autophagy related 3)
- HHEX (hematopoietically expressed homeobox)
- GATA1 (GATA binding protein 1)
- AURKA (aurora kinase A)
- HAVCR1 (hepatitis A virus cellular receptor 1)
- AVEN (apoptosis and caspase activation inhibitor)
- HSPG2 (heparan sulfate proteoglycan 2)
- CAPN10 (calpain 10)
- DFFB (DNA fragmentation factor subunit beta)
- EPS8L2 (EPS8 signaling adaptor L2)
- DHRS2 (dehydrogenase/reductase 2)
- CEBPE (CCAAT enhancer binding protein epsilon)
- API5 (apoptosis inhibitor 5)
- MARS1 (methionyl-tRNA synthetase 1)
- AKAP13 (A-kinase anchoring protein 13)
- KLHL22 (kelch like family member 22)
- TMEM230 (transmembrane protein 230)
- ATG9A (autophagy related 9A)
- CD164 (CD164 molecule)
- APMAP (adipocyte plasma membrane associated protein)
- CCL18 (C-C motif chemokine ligand 18)
- COPZ1 (coat protein complex I subunit zeta 1)
- CHEK1 (checkpoint kinase 1)
- ITGB2 (integrin subunit beta 2)
- HLA-DRA (major histocompatibility complex, class II, DR alpha)
